# DICER1

Organism: Homo sapiens
Source: Harmonizome dataset LINCS L1000 CMAP CRISPR Knockout Consensus Signatures
Set type: gene perturbation
Association: gene-gene associations by differential expression of gene A following perturbation of gene B
Measurement: gene expression by L1000 assay

dicer 1, ribonuclease type III. This gene encodes a protein possessing an RNA helicase motif containing a DEXH box in its amino terminus and an RNA motif in the carboxy terminus. The encoded protein functions as a ribonuclease and is required by the RNA interference and small temporal RNA (stRNA) pathways to produce the active small RNA component that represses gene expression. Alternative splicing results in multiple transcript variants. [provided by RefSeq, Sep 2010] (NCBI Entrez Gene Database, 23405)

Increased expression (250):
TACSTD2 S100A8 KRT14 S100A2 HOPX CSTA TNFSF10 DNAJA3 KRT6A GBP1 SPRR1B IFI44L KRT5 CXCL10 AQP3 IFI27 KRT17 ABLIM1 SRC SERPINB2 S100A9 SELL SFN XPO7 EGR2
ANOS1 HNMT KRT13 CXCL11 SERPINB5 TMEM45A KRT6B SERPINB4 RGCC IL1RN S100A7 LYPD3 FABP5 SNX10 CXADR SERPINB3 LY6D LAMP3 LSM5 PI3 SSBP2 LCP1 PTPRZ1 EIF5 PCLAF
LGALS13 NPR3 KRT15 IL32 CXCL13 FN1 AQP1 GJA1 SRSF1 CD200 KRT16 OAS2 GIMAP4 CDH3 HPGD AHNAK2 FABP7 KLK10 DEPP1 BBOX1 CX3CR1 IFI16 HSPB8 SPRR3 AZGP1
GBP2 C3 SPRR2B GNA13 SCEL AP1S2 GIMAP6 IFI44 SLC15A2 SPRR1A S100B TM4SF1 TRIM29 KRT23 BCHE XIC COG7 COPS7A MYO1B CXCL9 EMP1 PTHLH RTP4 HACD1 MPZL2
CP SNHG14 CTSH ACTB GANAB ARHGDIB CALML3 EXOC5 PEA15 LPAR6 RBMS1 ADO ADM CYP4B1 AK4 CRABP2 CD69 IDO1 SOX11 ACKR3 ID4 MYOF ABHD17B MYO1C KRT1
TNC NRIP3 DEFB1 ME2 NEBL HEY1 DPYD IVL CD36 CRYAB NMB ADGRL2 PJA2 CHI3L2 KANK1 EDEM3 UNC13B ELOVL5 MCL1 OLFML2A SLC6A14 MOCOS BEX1 PSMD10 GABRP
TRIM22 MPDZ APEX1 IFIT1 COL4A6 BST2 EFEMP1 EHBP1 TFPI ABCG2 HSD17B6 ITGA6 NAB1 C1QA SLC16A1 C1QBP PPL TRIM16 SAMHD1 TPM4 CD59 FLRT3 GZMA RALB SPINK2
PRSS21 CCR5 IPO7 GSAP COL4A5 HSPD1 ULK2 STX12 LRRC8B RMND1 APOL2 MREG STOM GZMK LMO3 ADAM10 KRT10 OAS3 FZD3 KLK7 LEPROTL1 SPART RIN2 IVNS1ABP FRY
PDE4B RHOA MAFF MCAM NEK7 TAGLN2 CX3CL1 MMP10 APOC1 GNAS NMD3 PPA1 CFB TGFBR3 CD164 CLIP1 EGFL6 RPRD1A MFNG TNFSF4 CNTN1 TMEM230 SPINK5 CMAHP PSMA3
TFAP2C NPM1 PRNP SLPI FRS2 DRAM1 SORBS1 PRKCH RNF125 DEFB4A FGFR1 EGR1 IER2 TGM2 TIMP3 AGT TFEC NDFIP1 DCHS1 DSC2 KLK6 APOL1 MSMB ARPC5 PDZD2

Decreased expression (248):
OLFM4, GNA11, ZBTB18, TFF3, COL6A2, TOB1, BMP4, SPINK1, POU2AF1, NFATC3, FABP1, ISYNA1, GAS6, HSPB1, TPSAB1, TFF1, TECR, SLC26A3, METRN, GOLM1, JCHAIN, PPP3CA, ADD3, SIRT3, KRT20,
BGN, COL6A1, MDK, PDGFRA, POLR2I, BRD4, ANKRD11, HERPUD1, ELN, S100P, WDTC1, GREM1, EFNB2, MAGED1, CRISPLD2, PRRC2A, LRCH4, COMP, CLEC11A, PSMD4, XYLT1, G0S2, ATP2A3, TMT1A, CHAC1,
BMP2, CTBP2, FIS1, GLB1L2, RBM47, PDE4A, CAMP, H1-0, USP22, NID2, HEPH, ALCAM, PDE9A, CPT1A, CYP1B1, IL1R1, RRAGD, ATP6V0D1, PLXND1, IGFBP5, MXRA8, WNT5B, SLC26A2, INTS1, CCDC92,
GULP1, GTPBP1, TBCD, SRPX, CLDN3, PFKL, THBS4, SI, LRP3, MUC2, ASS1, UAP1, DDAH1, THY1, NANS, PDCD4, XPNPEP1, DGKZ, DLK1, FAM111A, HBB, TBC1D16, MMP3, EPHX1, ZG16,
SORBS3, EVA1B, CXCL12, MAZ, HOXC6, P4HTM, DPYSL2, GALNT10, EMILIN1, AKR7A2, EFHD2, PFKM, BRCA1, DEFA5, SLC37A4, VEGFB, LSS, DPEP1, PCOLCE, TGFB1, SERPINE2, SKIC2, PENK, IQCE, KMT2B,
LTBP2, AZU1, LOXL1, IGFBP2, INSR, CDC20, GUCA2A, TXNIP, MXRA7, CLIP2, RASA4, XK, INHBA, PALM, UGT2B17, NEK2, MICAL2, DPT, AKR7A3, BAD, ALDH2, LETM1, ZNF423, SLC38A1, SPINT2,
FXYD2, MT1H, TWIST1, PRSS3, QPRT, PCP4, CDH17, GALNT3, ATP5F1D, C14orf132, CUTA, GPX4, IFITM2, ALDOA, LY75, CIRBP, MED16, ID1, IKZF1, HAUS3, MAP1A, ACAN, SPAG5, PHF1, MGAM,
CHMP6, CRABP1, ATP8B1, FST, SCAMP4, NBPF10, PTOV1, CFD, SLC39A4, PDPK1, CEBPA, PDGFRL, GARS1, MAGEB2, TSPAN4, ALDOB, AOC1, FABP6, MAPKBP1, TFPI2, SEC31A, CDKN1C, SLC3A1, GOLGA8A, BLNK,
ARHGEF40, ABCC4, MCM7, MAEA, FAM168B, EPCAM, PRKCZ, MAST2, SRPK2, ELANE, ATP8A1, IPO13, DEFA6, FAM53B, REG1A, UAP1L1, PTGS2, MYBL2, DEFA4, KDELR3, PTCH1, REG3A, CLCN7, SLC7A8, TRIM28,
TAX1BP3, TACC3, LRFN4, CDH11, FAM171A1, HMGCS2, NBL1, OPLAH, CALML4, SOCS2, WBP1L, STXBP2, CD209, DCXR, CYBA, ACAT1, ARPC4, SPON2, MPRIP, APOBEC3B, CHKB, TST, CCNF

Link: https://ncbi.nlm.nih.gov/gene/23405
